Organism: Homo sapiens
Source: Harmonizome dataset Carcinogenome Chemical Perturbation Carcinogenicity Signatures
Set type: small molecule perturbation
Association: gene-small molecule perturbation associations by differential expression of gene following small molecule perturbation
Measurement: gene expression by L1000 assay

Increased expression (24):
ST3GAL5, C2CD2, MLLT11, STK10, SKIC2, NUDT9, POLE2, CHN1, IKBKE, VGLL4, KLHL9, GPER1, JADE2, HMOX1, LCN2, PLOD3, CHEK2, CEP57, CRELD2, ALG9, FOCAD, CYCS, PTCD3, SATB1

Decreased expression (21):
- C2CD5 (C2 calcium dependent domain containing 5)
- DUSP6 (dual specificity phosphatase 6)
- IARS2 (isoleucyl-tRNA synthetase 2, mitochondrial)
- CCDC86 (coiled-coil domain containing 86)
- CDC20 (cell division cycle 20)
- CCNB2 (cyclin B2)
- CNDP2 (carnosine dipeptidase 2)
- PKIG (cAMP-dependent protein kinase inhibitor gamma)
- FBXO7 (F-box protein 7)
- ETNK1 (ethanolamine kinase 1)
- NGRN (neugrin, neurite outgrowth associated)
- TLCD3A (TLC domain containing 3A)
- ZMIZ1 (zinc finger MIZ-type containing 1)
- AZGP1 (alpha-2-glycoprotein 1, zinc-binding)
- MAPK13 (mitogen-activated protein kinase 13)
- CDK7 (cyclin dependent kinase 7)
- LOC124907782 (dual specificity protein phosphatase 22)
- RASGRP1 (RAS guanyl releasing protein 1)
- FCER1A (Fc epsilon receptor Ia)
- TCFL5 (transcription factor like 5)
- ARL4A (ARF like GTPase 4A)

Gene set: CRCGN011_HEPG2_24H:P15
4-(4-aminobenzyl)phenylamine 5.04 um perturbation at 24 h in HEPG2 (Carcinogenome)
